Organism: Homo sapiens
Source: Harmonizome dataset Carcinogenome Chemical Perturbation Carcinogenicity Signatures
Set type: small molecule perturbation
Association: gene-small molecule perturbation associations by differential expression of gene following small molecule perturbation
Measurement: gene expression by L1000 assay

Increased expression (35):
- CYCS (cytochrome c, somatic)
- HLA-DMA (major histocompatibility complex, class II, DM alpha)
- JADE2 (jade family PHD finger 2)
- RPP38 (ribonuclease P/MRP subunit p38)
- INPP4B (inositol polyphosphate-4-phosphatase type II B)
- HERC6 (HECT and RLD domain containing E3 ubiquitin protein ligase family member 6)
- HEBP1 (heme binding protein 1)
- P4HTM (prolyl 4-hydroxylase, transmembrane)
- MYLK (myosin light chain kinase)
- CCL2 (C-C motif chemokine ligand 2)
- IKBKE (inhibitor of nuclear factor kappa B kinase subunit epsilon)
- EGF (epidermal growth factor)
- MICALL1 (MICAL like 1)
- TBPL1 (TATA-box binding protein like 1)
- METRN (meteorin, glial cell differentiation regulator)
- LPAR2 (lysophosphatidic acid receptor 2)
- HLA-DRA (major histocompatibility complex, class II, DR alpha)
- MAP7 (microtubule associated protein 7)
- TIAM1 (TIAM Rac1 associated GEF 1)
- ZNF331 (zinc finger protein 331)
- EPHA3 (EPH receptor A3)
- ZNF85 (zinc finger protein 85)
- BAMBI (BMP and activin membrane bound inhibitor)
- PHKA1 (phosphorylase kinase regulatory subunit alpha 1)
- GARRE1 (granule associated Rac and RHOG effector 1)
- PTK2 (protein tyrosine kinase 2)
- ESRP1 (epithelial splicing regulatory protein 1)
- CNPY3 (canopy FGF signaling regulator 3)
- DCUN1D4 (defective in cullin neddylation 1 domain containing 4)
- GNA15 (G protein subunit alpha 15)
- OAS2 (2'-5'-oligoadenylate synthetase 2)
- KRT34 (keratin 34)
- CCR5 (C-C motif chemokine receptor 5)
- SLC18A1 (solute carrier family 18 member A1)
- RAB31 (RAB31, member RAS oncogene family)

Decreased expression (22):
ISOC1, HERPUD1, PSMB10, FASTKD5, CCNB2, ST6GALNAC2, HMGCS1, PKIG, CRK, SNX11, PSMD10, NRIP1, CDC25B, KIFAP3, FER, CPAP, DDX3Y, MAP4K4, SREK1IP1, SPAG7, ABCF1, NCK2

Gene list: CRCGN008_HEPG2_24H:H20
(2's,6r,7r,z)-7-hydroxy-3',6,7,14-tetramethyl-2,9-dioxa-14-azaspiro[bicyclo[9.5.1]heptadec[11]ene-4,2'-oxirane]-3,8,17-trione 9.96 um perturbation at 24 h in HEPG2 (Carcinogenome)
